Organism: Homo sapiens
Source: Harmonizome dataset NIBR DRUG-seq U2OS MoA Box Gene Expression Profiles
Set type: drug perturbation
Association: gene-drug perturbation associations by differential expression of gene following drug perturbation
Measurement: gene expression by RNA-seq

Increased expression (118):
- RPS29 (ribosomal protein S29)
- RPL38 (ribosomal protein L38)
- RPS21 (ribosomal protein S21)
- RPS27 (ribosomal protein S27)
- RPL37 (ribosomal protein L37)
- TMA7 (translation machinery associated 7 homolog)
- UQCR10 (ubiquinol-cytochrome c reductase, complex III subunit X)
- ATP5F1E (ATP synthase F1 subunit epsilon)
- UQCR11 (ubiquinol-cytochrome c reductase, complex III subunit XI)
- RPLP2 (ribosomal protein lateral stalk subunit P2)
- RPS19 (ribosomal protein S19)
- RPL36 (ribosomal protein L36)
- RPL31 (ribosomal protein L31)
- RPL39 (ribosomal protein L39)
- TMSB10 (thymosin beta 10)
- RPL35 (ribosomal protein L35)
- RPL35A (ribosomal protein L35a)
- ROMO1 (reactive oxygen species modulator 1)
- POLR2L (RNA polymerase II, I and III subunit L)
- RPL34 (ribosomal protein L34)
- S100A2 (S100 calcium binding protein A2)
- FAU (FAU ubiquitin like and ribosomal protein S30 fusion)
- RPL19 (ribosomal protein L19)
- RPS10 (ribosomal protein S10)
- RPS15 (ribosomal protein S15)
- UQCRQ (ubiquinol-cytochrome c reductase complex III subunit VII)
- COX6B1 (cytochrome c oxidase subunit 6B1)
- C19orf33 (chromosome 19 open reading frame 33)
- UBL5 (ubiquitin like 5)
- RPL32 (ribosomal protein L32)
- RPL37A (ribosomal protein L37a)
- MRPL14 (mitochondrial ribosomal protein L14)
- COX6A1 (cytochrome c oxidase subunit 6A1)
- COX5B (cytochrome c oxidase subunit 5B)
- NDUFA9 (NADH:ubiquinone oxidoreductase subunit A9)
- RPL18 (ribosomal protein L18)
- SNRPD2 (small nuclear ribonucleoprotein D2 polypeptide)
- RPS15A (ribosomal protein S15a)
- S100A6 (S100 calcium binding protein A6)
- RPS18 (ribosomal protein S18)
- RPS7 (ribosomal protein S7)
- MT2A (metallothionein 2A)
- NDUFAF8 (NADH:ubiquinone oxidoreductase complex assembly factor 8)
- COX7A2 (cytochrome c oxidase subunit 7A2)
- S100A9 (S100 calcium binding protein A9)
- UBC (ubiquitin C)
- UBA52 (ubiquitin A-52 residue ribosomal protein fusion product 1)
- BOLA2B (bolA family member 2B)
- ATP5MF (ATP synthase membrane subunit f)
- FES (FES proto-oncogene, tyrosine kinase)
- RPL18A (ribosomal protein L18a)
- RPL27 (ribosomal protein L27)
- ZNHIT1 (zinc finger HIT-type containing 1)
- UTP18 (UTP18 small subunit processome component)
- TMEM258 (transmembrane protein 258)
- RPL28 (ribosomal protein L28)
- MT1E (metallothionein 1E)
- MRPL52 (mitochondrial ribosomal protein L52)
- TOMM5 (translocase of outer mitochondrial membrane 5)
- OST4 (oligosaccharyltransferase complex subunit 4, non-catalytic)
- POLR2F (RNA polymerase II, I and III subunit F)
- LGALS1 (galectin 1)
- MTLN (mitoregulin)
- MZT2B (mitotic spindle organizing protein 2B)
- SSR4 (signal sequence receptor subunit 4)
- NAA38 (N-alpha-acetyltransferase 38, NatC auxiliary subunit)
- MRPL36 (mitochondrial ribosomal protein L36)
- TALDO1 (transaldolase 1)
- RPS17 (ribosomal protein S17)
- RPS26 (ribosomal protein S26)
- RPS11 (ribosomal protein S11)
- HDGF (heparin binding growth factor)
- HSPA8 (heat shock protein family A (Hsp70) member 8)
- RPS24 (ribosomal protein S24)
- RPL27A (ribosomal protein L27a)
- RPS3 (ribosomal protein S3)
- GSTO1 (glutathione S-transferase omega 1)
- RSL24D1 (ribosomal L24 domain containing 1)
- MDH1 (malate dehydrogenase 1)
- MYL12B (myosin light chain 12B)
- RPS9 (ribosomal protein S9)
- COX8A (cytochrome c oxidase subunit 8A)
- RPL41 (ribosomal protein L41)
- NDUFA2 (NADH:ubiquinone oxidoreductase subunit A2)
- CHURC1-FNTB (CHURC1-FNTB readthrough)
- RPS12 (ribosomal protein S12)
- ELOB (elongin B)
- LSM7 (LSM7 homolog, U6 small nuclear RNA and mRNA degradation associated)
- UQCRH (ubiquinol-cytochrome c reductase hinge protein)
- RPS23 (ribosomal protein S23)
- NDUFC2 (NADH:ubiquinone oxidoreductase subunit C2)
- RBX1 (ring-box 1)
- MRPL40 (mitochondrial ribosomal protein L40)
- RPS13 (ribosomal protein S13)
- MRPL13 (mitochondrial ribosomal protein L13)
- RPS27A (ribosomal protein S27a)
- MICOS10 (mitochondrial contact site and cristae organizing system subunit 10)
- PSMB6 (proteasome 20S subunit beta 6)
- GSTP1 (glutathione S-transferase pi 1)
- TFDP1 (transcription factor Dp-1)
- NDUFB9 (NADH:ubiquinone oxidoreductase subunit B9)
- GADD45GIP1 (GADD45G interacting protein 1)
- ATP5MG (ATP synthase membrane subunit g)
- NDUFS6 (NADH:ubiquinone oxidoreductase subunit S6)
- UBB (ubiquitin B)
- MRPL41 (mitochondrial ribosomal protein L41)
- NF2 (NF2, moesin-ezrin-radixin like (MERLIN) tumor suppressor)
- COPS9 (COP9 signalosome subunit 9)
- BLVRB (biliverdin reductase B)
- ATP5ME (ATP synthase membrane subunit e)
- NDUFA13 (NADH:ubiquinone oxidoreductase subunit A13)
- RPS28 (ribosomal protein S28)
- RPS14 (ribosomal protein S14)
- ATOX1 (antioxidant 1 copper chaperone)
- NEDD8 (NEDD8 ubiquitin like modifier)
- CISD3 (CDGSH iron sulfur domain 3)
- NDUFB2 (NADH:ubiquinone oxidoreductase subunit B2)
- NDUFA11 (NADH:ubiquinone oxidoreductase subunit A11)

Decreased expression (36):
LRRC37B RBPJ TRADD DDB2 UBAP2 MMP2 MYL6 FHL2 MAGED1 NFKBIA COL1A1 SF3B4 MCM3 ATP6V0C RAB43 RBFOX2 MAN1C1 PPM1G LMAN2 SPG21 TUBB2B GNB1 JDP2 ANLN FOXP4
ZNF326 SF3B6 RBFA USP19 RPN1 RNASEH2A BCAP31 RPL11 PKM CTSB HDGFL2

Set: AC-57-ZF49_0.01uM
Dose=0.01uM, SB 221284, 5-HT2C Antagonists;5-HT2B Antagonists targeting CYP2D6 (Novartis, 443389)
Link: https://pubchem.ncbi.nlm.nih.gov/compound/443389
